# Retinoic acid 444795 human GSE23702 sample 3231

Organism: Homo sapiens
Source: Enrichr library Drug Perturbations from GEO
Set type: genes differentially expressed after treatment with a drug or compound
Resource: http://www.ncbi.nlm.nih.gov/geo/

Up-regulated or higher (220):
SNORD115-39, COTL1, ELF4, GUSB, PLAAT4, DUSP6, SEMA6B, GRK6, SNORD115-36, ITGAX, CXCR2, TNFRSF14, MALAT1, GPR160, EEF1AKMT1, HLA-J, IFI35, FLOT1, USP17L20, SNORD115-24, RPPH1, LAMB3, PADI2, FKBP2, NCF2,
HPCAL1, PRDX5, NAGA, LRG1, NDUFA13, ISY1, SNORD115-38, OAS3, NECTIN1, NDRG1, KRTAP5-3, ICAM3, PKM, PDCD4, DEFA3, CSF3R, LOC653653, TYK2, FERMT3, GADD45A, ADGRE3, CCR1, ALOX5AP, CFP, BHLHE40,
ZNRF2, KCNH4, PRAM1, LIMS1, LFNG, ABCA1, BPI, DHRS3, HLA-H, HLA-G, STING1, CEBPB, CTSS, CRISP3, LGALS9C, GCA, SLC2A5, CEBPE, RGS1, USP17L2, THEMIS2, GFI1B, PPP1R9B, S100A8, SCARNA17,
FAM107B, SREBF1, PKN1, ARHGAP4, ITPR2, USP17L6P, ADGRG3, RPL36AL, SNORD115-17, TMC6, CYBB, MAPKAPK2, PSMC3IP, TMEM156, UIMC1, HK3, AGO1, RGS10, CD52, CXCR4, HCLS1, IFITM10, TLDC2, HLA-A, ERAP2,
DEFA4, SELL, RPL22, PIK3CG, MICOS10, ALAS1, ARAP1, RARB, SERPINB1, ZFAS1, CD300A, TNFAIP2, SLCO5A1, FFAR2, C1RL, PSMB8, IVNS1ABP, VLDLR, RNA28S5, ITGAM, CCDC88B, PLEK, IRAG2, HLA-C, CD38,
ASPNAT, IGHG1, IRF1, OGFR, IFNGR1, ARHGAP9, B2M, EPAS1, VSIR, DDX60L, NCF1, PSMB9, TXNIP, SNORA73A, SNORD115-16, UBE2M, SEPT5-GP1BB, SNORD115-6, ADA, APBB1IP, B4GALT1, CD101, RPS8, ITGB2, TGM2,
LINC01001, SNORD115-19, PSG8, CYBA, RNU5D-1, ROR2, SNORD115-42, SCARNA7, GM2A, UBA7, PFKFB4, SNORA21, GNG2, MERTK, TMC8, LGALS9, SNORD115-1, MCEMP1, P4HA1, SMOX, SLC8B1, CES1, APLP2, STARD4, SNORD115-44,
PSMB10, PTGS1, ASRGL1, ASB2, METTL5, SLC44A1, FGR, PADI4, SNORD115-43, SPANXA2-OT1, MDK, SNORD115-20, JAML, MYO1F, CCL24, PARP14, FAM20C, STXBP2, MIR125B1, PARL, NCOA3, SNORD115-5, SNORD115-9, RPL21P28, CTSD,
MANBA, TSPAN14, ITGB7, SNORD115-22, ABHD2, CCL2, LGALS3BP, B3GNT2, PAK1, SNORD115-26, HLA-B, HLA-E, CDK5RAP3, ICAM1, EWSR1, PLCB2, EPB41L4A-AS1, FBP1, RCSD1, SLA

Down-regulated or lower (380):
AAK1, ABHD5, ADGRE2, ADI1, AHNAK, ALMS1, ANKRD12, ANPEP, ANXA2, ANXA8, APOBEC3B, APOO, ARF2P, ART3, ASB8, ASGR2, ASIC1, ASS1, ATF7IP2, ATG2B, ATMIN, ATP1B1, ATP5MC1, ATXN7L1, BCL11A,
BCL2, BEND3, BEND6, C12orf75, C15orf61, C18ORF21, CA2, CA8, CACNA2D1, CAPN2, CCDC26, CCDC66, CCNA1, CCNE2, CCNT1, CD58, CDC42EP3, CDIN1, CEP170, CERS5, CHAC2, CHIC2, CHST11, CLEC4E, CLEC5A,
CLN5, CLOCK, CMSS1, COX16, COX5B, CRTC3, CSPP1, CST7, CTNNAL1, CTSG, CTSH, CTSW, CWC15, CYB5A, CYB5D1, CYP1B1, CYTL1, DCAF17, DCP1B, DCUN1D4, DDHD1, DDIAS, DENND11, DGKE, DMAC1,
DNAAF9, DNMT3B, DOCK10, DSCC1, DTD2, DTWD1, DTYMK, DUSP10, E2F5, EBAG9, EBF3, EEPD1, ELOVL3, EPHX1, EPX, ERRFI1, ESCO2, FAM106C, FAM171B, FAM217B, FAM43A, FARS2, FASTKD3, FBN2, FBXO16,
FCGR2A, FCHSD2, FDXACB1, FHIP1A, FIRRM, FLJ36840, FNTB, FSCN1, GAS5, GCFC2, GEMIN5, GINS2, GNA11, GNG4, GPAM, GPR85, GTF2A2, H3C1, HACD2, HAUS1, HDC, HEBP1, HERC5, HEXB, HIP1,
HOMER1, HP, HS6ST1, HSPA1A, HSPA1B, HSPB1, HVCN1, HYLS1, IKZF5, IL17RA, ILF3-DT, INPP5A, INTS4, IQGAP2, JPX, KIF15, KLRA1P, KRR1, LGALS1, LHFPL6, LMLN, LOC100130713, LOC100133315, LOC100134822, LOC642947,
LOC728323, LRRC34, LRRC8B, LRRC8C, LRRCC1, LYZ, MAP7D3, MBIP, MCAM, METTL1, MFF, MGST1, MGST3, MIMS1, MIR142, MIR155HG, MIR15A, MIR181B1, MIR186, MIR600HG, MIR646HG, MIR9-2HG, MLLT11, MMP2, MMP9,
MNAT1, MND1, MNS1, MOK, MORN2, MRC2, MRPL13, MRPL21, MRPL35, MRPL40, MRPS11, MS4A3, MT1F, MT1G, MT1H, MT1X, MT2A, MTA3, MTARC1, MTUS1, MYBL1, MYO1B, MYO9A, NAF1, NARS2,
NCALD, NCS1, NDUFB6, NETO2, NOL7, NPM3, NQO1, NT5DC2, NT5DC3, NUDT5, NUDT7, OCR1, OSBPL11, OSGEPL1, P2RY2, PACRGL, PARGP1, PCGF6, PDE3B, PDP2, PEA15, PFKM, PGAP1, PGBD5, PHACTR4,
PHLPP2, PIGM, PIH1D2, PIK3C2A, PIK3R4, PMS1, POLE2, POLR3G, POP4, PPP2R3C, PRG2, PRPS2, PRXL2C, PSMB6, PTGER4, PTPRE, PUS3, RAB27B, RAB38, RAB3C, RAD54B, RALGAPA1, RBBP9, RBP4, RDH10,
RESF1, RET, RFLNB, RHEX, RNASE2CP, RNF125, RNF130, RNU4ATAC, ROPN1L, RPAP2, RPGRIP1L, RPP21, RPP38, RPP40, RSU1, RTKN2, SACS, SASS6, SCRN3, SDC2, SEMG1, SERF1A, SERINC5, SERPINB8, SETMAR,
SFR1, SGO1, SGO2, SHLD2P1, SIRAL1, SLC10A5, SLC16A10, SLC20A1, SLC25A19, SLC28A3, SLC31A1, SLC39A14, SLC7A11, SNAP29, SNORA16A, SNORA20, SNORA23, SNORA24, SNORA38B, SNORA3A, SNORA50A, SNORA71D, SNORA74A, SNORD13, SNORD13P3,
SNORD14C, SNORD14E, SNORD15A, SNORD36A, SNORD36B, SNORD41, SNORD4A, SNORD4B, SNORD5, SNORD51, SNORD58A, SNORD80, SNORD82, SPARC, SPATA9, SPHAR, SPICE1, SSBP2, ST3GAL6, STAB1, STAMBPL1, STIL, STRADB, STS, SYT11,
TAF4B, TAF9B, TAS2R14, TAS2R19, TAS2R20, TAS2R31, TAS2R4, TAS2R50, TBC1D19, TBL1X, TEFM, TENT4B, TENT5C, TMEM116, TMEM177, TMEM254, TMTC2, TNF, TNFRSF21, TNFSF10, TRAK2, TRAM2, TRIM13, TRIM16L, TRMT61B,
TULP3, UBR3, UBXN8, UFSP2, USP13, VANGL1, VAV2, VIM, VTRNA1-1, VTRNA1-3, ZBTB11, ZBTB16, ZEB2, ZNF138, ZNF280C, ZNF37A, ZNF382, ZNF398, ZNF480, ZNF510, ZNF566, ZNF567, ZNF597, ZNF675, ZNF708,
ZNF737, ZNF749, ZNF805, ZNF826P, ZRANB3

Study: GSE23702
